# Amsacrine_SNU-1

Organism: Homo sapiens
Source: Harmonizome dataset Tahoe Therapeutics Tahoe 100M Perturbation Atlas
Set type: drug perturbation
Association: gene-drug perturbation associations by differential expression of gene following drug perturbation
Measurement: gene expression by RNA-seq

Amsacrine perturbation in SNU-1 cell line (Tahoe Therapeutics)

Increased expression (100):
- SCD (stearoyl-CoA desaturase)
- AHNAK (AHNAK nucleoprotein)
- ERO1A (endoplasmic reticulum oxidoreductase 1 alpha)
- EEF2 (eukaryotic translation elongation factor 2)
- HSPA5 (heat shock protein family A (Hsp70) member 5)
- HSP90B1 (heat shock protein 90 beta family member 1)
- MINDY2 (MINDY lysine 48 deubiquitinase 2)
- TMSB4X (thymosin beta 4 X-linked)
- ADAM10 (ADAM metallopeptidase domain 10)
- GOLGA4 (golgin A4)
- ZFAND3 (zinc finger AN1-type containing 3)
- EIF4A2 (eukaryotic translation initiation factor 4A2)
- ITGB1 (integrin subunit beta 1)
- KMT2E (lysine methyltransferase 2E (inactive))
- ZNF292 (zinc finger protein 292)
- KDM3A (lysine demethylase 3A)
- RBPJ (recombination signal binding protein for immunoglobulin kappa J region)
- DSCAM (DS cell adhesion molecule)
- LOC112694756 (uncharaterized LOC112694756)
- EEF1A1 (eukaryotic translation elongation factor 1 alpha 1)
- PPP2R2A (protein phosphatase 2 regulatory subunit Balpha)
- EML4 (EMAP like 4)
- RNF145 (ring finger protein 145)
- PGK1 (phosphoglycerate kinase 1)
- HSPA9 (heat shock protein family A (Hsp70) member 9)
- ELOVL5 (ELOVL fatty acid elongase 5)
- PYGB (glycogen phosphorylase B)
- PTBP2 (polypyrimidine tract binding protein 2)
- EZR (ezrin)
- BIRC6 (baculoviral IAP repeat containing 6)
- QKI (QKI, KH domain containing RNA binding)
- SETD5 (SET domain containing 5)
- JMJD1C (jumonji domain containing 1C)
- ANK2 (ankyrin 2)
- RLF (RLF zinc finger)
- USP3 (ubiquitin specific peptidase 3)
- RBM39 (RNA binding motif protein 39)
- CRIM1 (cysteine rich transmembrane BMP regulator 1)
- CAMTA1 (calmodulin binding transcription activator 1)
- MKLN1 (muskelin 1)
- ZCCHC7 (zinc finger CCHC-type containing 7)
- NAMPT (nicotinamide phosphoribosyltransferase)
- COG5 (component of oligomeric golgi complex 5)
- CDC73 (cell division cycle 73)
- BRWD1 (bromodomain and WD repeat domain containing 1)
- EXT1 (exostosin glycosyltransferase 1)
- TBL1XR1 (TBL1X/Y related 1)
- BNIP3L (BCL2 interacting protein 3 like)
- SMYD3 (SET and MYND domain containing 3)
- RAB6A (RAB6A, member RAS oncogene family)
- ZEB1 (zinc finger E-box binding homeobox 1)
- SPAG9 (sperm associated antigen 9)
- LPP (LIM domain containing preferred translocation partner in lipoma)
- P4HA1 (prolyl 4-hydroxylase subunit alpha 1)
- XPO1 (exportin 1)
- MSI2 (musashi RNA binding protein 2)
- EGLN1 (egl-9 family hypoxia inducible factor 1)
- NUP58 (nucleoporin 58)
- NCOR1 (nuclear receptor corepressor 1)
- NBAS (NBAS subunit of NRZ tethering complex)
- FBXO11 (F-box protein 11)
- ADAM9 (ADAM metallopeptidase domain 9)
- IQGAP1 (IQ motif containing GTPase activating protein 1)
- OGA (O-GlcNAcase)
- TMEM41B (transmembrane protein 41B)
- NFIA (nuclear factor I A)
- TXNIP (thioredoxin interacting protein)
- KMT2C (lysine methyltransferase 2C)
- SREBF2 (sterol regulatory element binding transcription factor 2)
- GFPT1 (glutamine--fructose-6-phosphate transaminase 1)
- USP47 (ubiquitin specific peptidase 47)
- TFG (trafficking from ER to golgi regulator)
- HDLBP (high density lipoprotein binding protein)
- HELZ (helicase with zinc finger)
- NCKAP1 (NCK associated protein 1)
- CNOT6L (CCR4-NOT transcription complex subunit 6 like)
- SBF2 (SET binding factor 2)
- PNISR (PNN interacting serine and arginine rich protein)
- EPRS1 (glutamyl-prolyl-tRNA synthetase 1)
- UBR5 (ubiquitin protein ligase E3 component n-recognin 5)
- LDHA (lactate dehydrogenase A)
- GNPDA1 (glucosamine-6-phosphate deaminase 1)
- HOOK2 (hook microtubule tethering protein 2)
- EVI5 (ecotropic viral integration site 5)
- PARD3 (par-3 family cell polarity regulator)
- SMNDC1 (survival motor neuron domain containing 1)
- NFAT5 (nuclear factor of activated T cells 5)
- LUC7L3 (LUC7 like 3 pre-mRNA splicing factor)
- KDM4C (lysine demethylase 4C)
- SRP54 (signal recognition particle 54)
- VMP1 (vacuole membrane protein 1)
- SLMAP (sarcolemma associated protein)
- ANXA1 (annexin A1)
- GARS1 (glycyl-tRNA synthetase 1)
- PPP3CA (protein phosphatase 3 catalytic subunit alpha)
- SEC31A (SEC31 homolog A, COPII component)
- TNRC6B (trinucleotide repeat containing adaptor 6B)
- SPTAN1 (spectrin alpha, non-erythrocytic 1)
- HDAC9 (histone deacetylase 9)
- TRERF1 (transcriptional regulating factor 1)

Decreased expression (100):
PTMA, GAPDH, TPT1, B3GALT1, RPS8, RPL35A, RPS6, VCL, RBMS3, RPL9, RPL34, HSP90AA1, CPED1, RPL31, BMP10, S100A4, HSPB1, RPL23, FOXP1, PKM, RPS23, RPLP2, RPS19, NUCKS1, RPLP1,
RPL37A, RPL26, SMC4, DIAPH3, RPS13, RPL19, POTEF, PDE4B, LOC102724023, NAV2, RPS25, TUBB4B, IGF2, MKI67, RPL36, RPS3, RPS24, RPL12, S100A9, TMSB10, EBNA1BP2, RFC3, TOP2A, RPLP0, RPS21,
RPL32, RPL7A, PFN1, PDE4D, ACTG1, CENPF, RPS12, CALM1, MYL12B, TUBA1B, RPS15, RPS14, HEG1, RPL30, RPL36A, PRDX2, CRPPA, RPL11, TPI1, PTMS, TBCA, S100A10, IFI16, RPL28, GSE1,
PDE7B, CCND1, CYB5B, RPS17, RPS27, FER1L6, RPS10, CENPE, CALM2, RPS16, RPL17-C18orf32, NFE2L2, ARL4C, RPL27, RPL18, PRUNE2, EMP3, HMGB1, RACK1, YWHAB, RPS27A, RPL37, RPS11, IMMP2L, ALDH1A2
